# Berberine (chloride hydrate)_HepG2/C3A

Organism: Homo sapiens
Source: Harmonizome dataset Tahoe Therapeutics Tahoe 100M Perturbation Atlas
Set type: drug perturbation
Association: gene-drug perturbation associations by differential expression of gene following drug perturbation
Measurement: gene expression by RNA-seq

Berberine (chloride hydrate) perturbation in HepG2/C3A cell line (Tahoe Therapeutics)

Increased expression (100):
ERRFI1, PLOD2, AKAP12, DSPP, SPTBN1, HSPD1, SVIL, TF, HSP90AB1, JMJD1C, HIVEP2, RALGAPA2, TNS1, HSP90B1, NPM1, GBE1, PRAG1, EHBP1, ELL2, ENKUR, TXNRD1, NEDD9, DOCK5, GK, PTTG1IP,
FNDC3B, CANX, RBPJ, APLP2, VMP1, PTP4A1, WWC2, P4HA1, ITGA2, UACA, RUNX1, NAP1L1, SOS1, AGAP1, CP, SORL1, EIF3A, NGLY1, ATP1B1, DNAH5, AFDN, DNAH17, RAI14, FBXO42, ARHGAP21,
MAML2, SYNE1, FAM13A, RERE, RBM39, PPP2R2A, IGF2BP2, MBNL2, TMEM181, TGFBR2, NUP58, SCARB2, CRY1, ANXA5, BNIP3, ESYT2, EGLN1, IL1RAP, MBNL1, AFF1, ERO1A, MTSS1, SLC38A2, RPL3, IPO7,
GPBP1, KCMF1, UBR4, ZNF638, HNRNPU, TRIO, TMX4, RPS2, RAPGEF2, PER2, ROCK2, SET, EIF4B, ZNF292, OPTN, PAWR, DNAJC5, RAB3GAP1, SMAD3, SAMD4A, RAPGEF1, IGFBP3, PKP4, ANO6, FAT1

Decreased expression (100):
- MT2A (metallothionein 2A)
- IGF2 (insulin like growth factor 2)
- SERPINA1 (serpin family A member 1)
- APOA2 (apolipoprotein A2)
- GAPDH (glyceraldehyde-3-phosphate dehydrogenase)
- TPT1 (tumor protein, translationally-controlled 1)
- TMSB10 (thymosin beta 10)
- APOB (apolipoprotein B)
- TIMP1 (TIMP metallopeptidase inhibitor 1)
- SERPINA3 (serpin family A member 3)
- FN1 (fibronectin 1)
- TM4SF1 (transmembrane 4 L six family member 1)
- FTL (ferritin light chain)
- VCL (vinculin)
- C3 (complement C3)
- GPC3 (glypican 3)
- RPS24 (ribosomal protein S24)
- RPL23 (ribosomal protein L23)
- RPS19 (ribosomal protein S19)
- ITGAV (integrin subunit alpha V)
- RPS21 (ribosomal protein S21)
- PDLIM5 (PDZ and LIM domain 5)
- RPL35A (ribosomal protein L35a)
- ZBTB20 (zinc finger and BTB domain containing 20)
- RPL11 (ribosomal protein L11)
- IGFBP1 (insulin like growth factor binding protein 1)
- EXT1 (exostosin glycosyltransferase 1)
- AMBP (alpha-1-microglobulin/bikunin precursor)
- RPLP0 (ribosomal protein lateral stalk subunit P0)
- RPL12 (ribosomal protein L12)
- RPLP2 (ribosomal protein lateral stalk subunit P2)
- AHSG (alpha 2-HS glycoprotein)
- RPLP1 (ribosomal protein lateral stalk subunit P1)
- IFI6 (interferon alpha inducible protein 6)
- DST (dystonin)
- RPL34 (ribosomal protein L34)
- ACTG1 (actin gamma 1)
- MARCKS (myristoylated alanine rich protein kinase C substrate)
- PTCHD4 (patched domain containing 4)
- APOE (apolipoprotein E)
- RPS23 (ribosomal protein S23)
- RPS5 (ribosomal protein S5)
- EGR1 (early growth response 1)
- SLC16A3 (solute carrier family 16 member 3)
- RPS27A (ribosomal protein S27a)
- FAM107B (family with sequence similarity 107 member B)
- HMGA1 (high mobility group AT-hook 1)
- ACSL4 (acyl-CoA synthetase long chain family member 4)
- KRT18 (keratin 18)
- SDC4 (syndecan 4)
- RPL38 (ribosomal protein L38)
- TFPI (tissue factor pathway inhibitor)
- SCD (stearoyl-CoA desaturase)
- STAT1 (signal transducer and activator of transcription 1)
- A2M (alpha-2-macroglobulin)
- RPS25 (ribosomal protein S25)
- RPS13 (ribosomal protein S13)
- NPAS2 (neuronal PAS domain protein 2)
- IFITM1 (interferon induced transmembrane protein 1)
- S100A9 (S100 calcium binding protein A9)
- INTS6 (integrator complex subunit 6)
- APOA1 (apolipoprotein A1)
- RPL37A (ribosomal protein L37a)
- CAPZB (capping actin protein of muscle Z-line subunit beta)
- PTMA (prothymosin alpha)
- STAU1 (staufen double-stranded RNA binding protein 1)
- LIMS1 (LIM zinc finger domain containing 1)
- PFN1 (profilin 1)
- RPL28 (ribosomal protein L28)
- LPP (LIM domain containing preferred translocation partner in lipoma)
- TMEM123 (transmembrane protein 123)
- RPL32 (ribosomal protein L32)
- RPS14 (ribosomal protein S14)
- RPS12 (ribosomal protein S12)
- DDX5 (DEAD-box helicase 5)
- ANKRD1 (ankyrin repeat domain 1)
- DHRS2 (dehydrogenase/reductase 2)
- GNAS (GNAS complex locus)
- LOC112694756 (uncharaterized LOC112694756)
- ISG15 (ISG15 ubiquitin like modifier)
- RPL36 (ribosomal protein L36)
- LYZ (lysozyme)
- ATP5F1E (ATP synthase F1 subunit epsilon)
- ATXN1 (ataxin 1)
- NUCKS1 (nuclear casein kinase and cyclin dependent kinase substrate 1)
- SLC20A2 (solute carrier family 20 member 2)
- TRIM26 (tripartite motif containing 26)
- DOCK4 (dedicator of cytokinesis 4)
- CTSB (cathepsin B)
- PTPRF (protein tyrosine phosphatase receptor type F)
- RNF213 (ring finger protein 213)
- LRMDA (leucine rich melanocyte differentiation associated)
- RPL27 (ribosomal protein L27)
- H1-0 (H1.0 linker histone)
- IER3 (immediate early response 3)
- RPS29 (ribosomal protein S29)
- HNRNPA2B1 (heterogeneous nuclear ribonucleoprotein A2/B1)
- B2M (beta-2-microglobulin)
- MT1X (metallothionein 1X)
- HLA-B (major histocompatibility complex, class I, B)
